Set: USP22
Species: Homo sapiens
Database: Harmonizome dataset CM4AI KOLF21J CRISPRi Gene Perturbation Atlas
Description: ubiquitin specific peptidase 22.  (NCBI Entrez Gene Database, 23326)
Set type: gene perturbation
Association: gene-gene perturbation associations by differential expression of gene A following perturbation of gene B
Measurement: gene expression by RNA-seq

Increased expression (257):
GGTA1, GNLY, PAX3, ABCB1, CTXN2, FRMPD1, TXLNB, CBX8, TMEM233, ASAH2, PDZRN4, IL1A, IL19, KCNRG, AOC3, POU3F2, APOBEC3G, HPD, ABCA10, TRIM15, KCNK9, GOLGA8R, BTN1A1, CLIC5, LTF,
KCNJ9, RGS22, DSG3, NEU4, MAGEA2, WNT3A, HES7, RSPO3, OSGIN1, TM4SF20, NRAP, ASB17, TKTL1, KCNJ1, GABRA6, CHRNB3, MEP1B, RNF39, OIT3, SLC10A5, LEP, FGF7, ST8SIA4, METTL21C, GPT,
SPHK1, PRDM12, WNT8B, ARSH, SLC39A5, OTUD6A, PTGER1, C1orf141, MS4A18, TMEM71, GLRA3, ACVRL1, OCSTAMP, TMEM184A, SPMAP1, YIPF7, DNAAF1, FMOD, ABCC12, TMPRSS7, TMPRSS4, SMPX, MIOX, SYT15, WDR93,
VSIR, OR9H1, CCN3, CIMIP2C, PNMA6F, EXOC1L, CPNE8-AS1, C17orf113, CFAP276, SPDYE9, VXN, RNF227, VEGFD, ASIC4, FRK, SLFN11, SOX1, LILRA6, NAPSA, TNFRSF14, LRRD1, FGF21, PARP3, DNAJC5G, MAP3K7CL,
OR2A7, IL12RB1, CAPN14, TMEM179, PRRT1, LEF1, AWAT1, S1PR4, ZIC4, ERVFRD-1, TMIE, PTPRC, OASL, MS4A4A, POU1F1, SEMG1, TMEM132D, ITGBL1, APOH, ZP2, ZMYND15, CCL15, ERICH4, CALML6, KLK12,
ACSM1, TMIGD2, ZC3H11D, CHIT1, PTGDS, SUN3, KCNK3, OR52K1, SHISA8, CTAGE4, CLRN1, CAMK2A, ADAM2, BTNL2, FAM177B, KCNF1, RAD51AP2, POF1B, CST7, NXNL1, MAMLD1, CYS1, OPRK1, CRHR1, RNF112,
NUTM2B, RHOJ, RGS8, ITPKA, IL37, TSPAN19, OR51I2, LMAN1L, KCNA7, STOML3, MYOZ2, GBX2, LRRN4, GOLGA8Q, GALNTL5, CACNG3, ITGAD, MMRN1, G6PC2, SLC38A8, CISH, ZPLD1, RIPPLY2, TPPP3, PRSS37,
CD8A, CRTAM, C4BPA, PSMA8, CCNO, TGM7, SLX1A, INSM1, XCR1, ZIM2, SLC6A20, OR10G3, AVIL, NRIP2, ASB8, SELENON, CREB3L2, FYTTD1, SHISA2, ZFP36, PPCS, MYO9B, IDI2, PACSIN3, DYNC1H1,
CNOT1, MRPL9, NIPBL, SYT2, TPST1, EIF4A2, VAV2, MLPH, ACADSB, MEGF10-DT, H3C2, SLC23A1, LTC4S, NTSR1, UCP3, PLA2G10, FCGBP, CFAP45, DYDC1, IFIT2, TP73, ELAVL1, PTH2R, ZFP36L2, MYO7B,
KRABD2, UPRT, MMP15, NAA40, RBBP6, ZNF394, TRIAP1, ALG6, MAP6, NSG1, GATB, SATL1, CLDN3, NOL9, DNAJB13, MYCT1, RAPGEF4, PHF5A, TMEM129, PER1, SNX19, CREBL2, CYP11A1, PCMT1, PATJ,
SLC33A2, TSNARE1, DTNBP1, SCAF8, C14orf39, ZSWIM8, LAMTOR4

Decreased expression (122):
PRSS35, PNMA6A, OPN1SW, PYGO1, REC114, TUBA8, C1orf74, CHRNB4, PFKFB1, CAMK1G, AIFM3, TTC36, FOXP3, TTLL11, C1QTNF12, KYNU, SLC39A4, AIMP2, ACP5, CXCL16, IDO2, MROH5, DEGS2, TGFB3, TRIM73,
MAMDC4, CLEC4C, CCDC183, BCL2L10, ANKS4B, PLEKHN1, TEX12, TMPPE, GRIN3A, DRD3, SOSTDC1, TRHR, TJAP1, SMARCD3, CMKLR2, LTBR, ANKRD34B, EPHX3, SEPHS2, NEIL3, ZNF547, ZNF491, KCNIP2, OTOA, PID1,
CRNKL1, FAM110B, TXN, DMGDH, RNF43, KLHL24, ANKRD49, EOLA1, OXTR, LTBP3, UBE2F, CHCHD7, DCAF16, PACC1, USP22, NPHP3, ERAS, TAFA1, NR1D1, ADCY1, HLA-DQB1, CTH, NLGN4X, ZNF780B, MED27,
SKAP1, PCDHA4, DDX59, PHAF1, SLC60A1, FAM50A, SLC39A10, PSMD7, PGF, SPICE1, NDUFB11, CBLB, PDAP1, RGL1, CARS2, CSNK2B, EPB41L2, EIF3A, KDELR2, SOD1, EPHA1, PSMG2, SUCLG2, RPL35A, PPM1D,
SOD3, ZNF555, SPOPL, SYF2, GPR180, CELF2, LIX1L, GEMIN8, ARMC5, GNRH1, TMPO, UQCRQ, ADAMTS3, TBC1D25, METTL8, USP5, HINT2, PTGES3, FOXRED1, MECOM, RBM4B, BTF3
